Organism: Mus musculus (genes given as human orthologs)
Source: Harmonizome dataset GEO Signatures of Differentially Expressed Genes for Gene Perturbations
Set type: gene perturbation
Association: gene-gene associations by differential expression of gene A following perturbation of gene B
Measurement: gene expression by microarray

Increased expression (241):
ACAT2 ACCSL ACO2 AGFG1 ALDOC AP1M1 API5 APOE ARF1 ARRDC2 ASTN1 ATF5 ATP5MC3 ATP5PD ATP6AP1 ATP6V0C ATP6V1G2 B3GNT1 B3GNT6 BASP1 BCL2L11 BIRC3 BTBD10 CALY CARD10
CBFA2T3 CBFB CC2D1B CCT5 CCT6A CDC73 CENPO CEP192 CLDN5 CLGN CNTNAP2 COP1 COPG2 COPZ1 COX11 COX6B1 COXFA4 CPSF2 CST3 CTNS CYB5R5 DGAT2 DHCR7 DIAPH1 DMXL2
DSTN DTX3 DUOX1 EEF1A2 EIF3G ELMOD2 ELOVL1 ELP5 EP400 EPHA1 EPM2AIP1 FAM133B FCF1 FCMR FDFT1 FKBP1B FTL GABRB1 GCM2 GCSH GLIPR2 GPR158 GPX4 GRM3 GSC2
GSTA3 GSTP1 GTF3A HARS1 HIGD2A HIRIP3 HNRNPM HPRT1 HSBP1 HYCC1 ICAM5 IGSF21 IL2 IL9 IQCK ISCU ITM2C JAGN1 LENG9 LMLN LMO1 LPXN LRP10 LRRC58 LRRN2
MANF MCTS1 MED14 METTL2A MFSD2A MGAT2 MGRN1 MID1IP1 MON1B MORF4L2 MPC1 MRPL10 MRPS6 MSANTD1 MSRA MTX2 MYOM1 NAP1L3 NCKAP1 NDUFA13 NDUFA8 NDUFS4 NDUFV3 NEDD9 NEGR1
NMNAT2 NNAT NOP56 NOTCH1 NTS OAZ1 OLFM1 OSMR PABPC5 PADI1 PAN3 PDCD11 PDHA1 PDXP PFKM PGAM5 PGK1 PIP4P2 PLA2G3 PLA2G7 POLD1 PPARG PPIA PPP1R14C PPP2R1A
PQBP1 PRDX5 PRICKLE2 PRKACA PRMT5 PRSS41 PRXL2B PSMA6 PSMB2 PSMB6 RAB3A RAB8A RABAC1 RAC3 RAMAC RASAL2 RGL3 RICTOR RPL10A RPL11 RPL15 RPL18A RPL36AL RPL38 RPL4
RPL8 RPLP0 RPS12 RPS14 RPS19 RPS26 RPS27A RPS29 RPS8 RSL1D1 RTN1 RTN3 RYK SCARF1 SCOC SELENOO SERINC1 SH3BGRL3 SH3GL3 SLC35B1 SLC43A2 SLU7 SNAI1 SPRR1A SRRM4
SSH2 STXBP4 TAGLN3 TBCB TCEA1 TEK TIMM8B TIMM9 TMA7 TMEM160 TMEM17 TMEM205 TMEM50A TMX2 TNFRSF14 TPH2 TRAPPC2 TSPAN13 TUBB TUBB2A TUBB2B TUSC3 UBE2E1 UBE2G2 UBE2K
UQCR11 UQCRC1 USPL1 VBP1 VCP VEPH1 VPS13C VPS29 WHRN WTIP YWHAH ZNF276 ZNF287 ZNF433 ZNF524 ZNF558

Decreased expression (235):
CAPS2, CNN1, GPR18, FBXL3, CPNE9, IFI30, PNMA5, OLFML1, ARNT, XKR5, ADAMTSL4, CALML5, CHST6, TNFRSF18, CDH1, SLC12A8, GSTM1, STX8, SERPINA6, PLG, SYNGR4, TACSTD2, KERA, FAM47E, TMPRSS13,
NEUROD1, NLRP14, WIF1, ITGAM, HMGXB4, SLAMF8, KRT26, ECSCR, TTC36, EML3, UBE2U, GMPPA, CORO1A, CRABP2, CD209, ACTRT2, PNPLA3, SPAM1, SLC50A1, ARHGAP28, KCNK5, TAFA3, ABCC2, FZR1, C5,
ZNFX1, FOXP4, KRT20, FLYWCH1, AXL, MDM4, P2RY6, PARL, RAI2, GJB2, GNAT1, USP9X, DNAH12, MFAP3, LIM2, PIWIL1, TNFSF4, TUSC2, NFE2, ZNF367, NAPG, AADAC, FLAD1, PPP2R5B, COMMD3-BMI1,
ZNF750, RASD2, SERPINB1, WDHD1, CNNM3, UBE2I, FAM76B, CTRB2, MBTPS1, HEY2, COL4A5, VPS11, SERPING1, DPPA5, ANKRD55, CELSR3, PPP1R14A, CAPN7, STRA6, AGO4, TMT1B, TUFT1, CASP1, CLU, RORC,
BHMT, SLC18A3, HSPB9, NACC1, NMUR2, OCA2, SNTB1, TCL1A, TOMM70, SLC4A2, GCHFR, ITSN2, LHX2, ZNF217, PLEKHM1, VAMP8, SF3B4, SCN11A, TPSG1, SCIN, PIPOX, TNNC2, MARVELD2, ANKRD29, TENT5C,
TDRD5, DNAI3, H1-10, PTGR3, TEX22, FMO1, C1QTNF3, HBZ, WDR55, KCNJ5, CENPI, ADAM32, CTXN3, PON1, RNASE1, HOXB6, TREH, ALG10, FGG, ABCC4, LSM6, PPP6C, SLC4A8, MAK, ERGIC1,
ULBP1, NOTCH3, OLFML2A, TYW2, CDCA8, CASP14, EDN2, EGFL6, XDH, AGTR2, TXNRD3, C1QTNF12, SYT12, UBQLN3, SOSTDC1, MAEL, RHOF, ITGB3BP, TEX35, EED, NCCRP1, BIN3, AGMO, MAST4, KMT5C,
KBTBD4, TTC23L, LTV1, ANXA3, MRGPRX2, MRPL50, CORO6, TNFRSF13B, ZNF787, METAP1, CCDC63, GJA3, CYP1A2, TEKT4, BARX2, STK3, PGC, N4BP2L1, FAH, ALLC, TRIM41, PCDHB6, TXK, ERCC6, ALAS2,
CRISPLD2, GP1BB, CYRIB, MRPL15, CELA2A, ATP1A4, INHBA, PLCZ1, SMARCB1, TLR1, GPR20, MBD3L1, AMBP, REEP3, MTAP, DNAH7, AKAP1, FES, TFAP2E, CTSF, RWDD1, RTCB, PHOX2A, ROBO4, FYB1,
SPC25, HNF1B, TXNDC12, OSR2, SLC25A41, HNRNPC, KATNA1, ESRP1, ADRB2, WNT2B

Gene set: NLGN1_KD_GDS4759_335_mouse_E16 primary cortical neuron cultures
Study: GDS4759
Link: http://www.ncbi.nlm.nih.gov/geo/query/acc.cgi?acc=GDS4759
